YK-4-279
Homo sapiens, Harmonizome dataset DeepCoverMOA Drug Mechanisms of Action

Link: https://pubchem.ncbi.nlm.nih.gov/compound/44632017
Set type: drug perturbation
Association: gene-small molecule associations by differential expression of gene following small molecule perturbation
Measurement: protein expression by mass spectrometry

High expression (99):
FN1 TNXB CEP290 SMTN CDT1 KIF20A COL14A1 HBA1 IGFBP6 F5 ATF3 CDKN1A RNASE4 GTSE1 MDM2 TP53 FTH1 CST3 C1QTNF3 PRX TINAGL1 UBE2S PRDM10 TIMP2 QSOX1
PRELID3B PEX13 CDCA8 CST6 INCENP VTN SNX19 CCN2 IGFBP2 PUS3 SERPINB8 TROAP ITM2B TPCN1 BIRC5 ZC3H6 WNT10B ABCC5 TIMP3 F2 SERINC1 KIF23 SGO2 C9orf40 MNX1
SPINT2 TNFRSF10B STK17B SLC35A3 SNAPC2 RBAK OTC FKBP2 KIFC1 APOE CLU KIF2C INPP5E BAG3 MED18 AURKA PRC1 GATC ZNF777 CDCA2 BABAM2 KIAA1586 MORF4L2 CPN1 HNRNPU
MSANTD2 CPA4 YAF2 SPOP LTBR MIF PAFAH1B2 NDFIP2 SHCBP1 NPEPL1 FTL RACGAP1 H1-0 ARHGAP23 CCAR2 TNFRSF12A SERPINE1 ARMC5 DSTN KLHL21 UQCRB ZNF749 PLEK FSTL1

Low expression (99):
- ABCB8 (ATP binding cassette subfamily B member 8)
- SENP1 (SUMO specific peptidase 1)
- LMTK2 (lemur tail kinase 2)
- PDP2 (pyruvate dehydrogenase phosphatase catalytic subunit 2)
- EXO1 (exonuclease 1)
- ERN1 (endoplasmic reticulum to nucleus signaling 1)
- DDX52 (DExD-box helicase 52)
- EHBP1 (EH domain binding protein 1)
- TACC1 (transforming acidic coiled-coil containing protein 1)
- FBXO5 (F-box protein 5)
- CEP78 (centrosomal protein 78)
- USP37 (ubiquitin specific peptidase 37)
- MCL1 (MCL1 apoptosis regulator, BCL2 family member)
- EXD2 (exonuclease 3'-5' domain containing 2)
- CEBPB (CCAAT enhancer binding protein beta)
- RHOBTB3 (Rho related BTB domain containing 3)
- CIRSR (corepressor of RBPJ and splicing regulator)
- ID1 (inhibitor of DNA binding 1)
- PDCD11 (programmed cell death 11)
- DDX49 (DEAD-box helicase 49)
- BHLHA15 (basic helix-loop-helix family member a15)
- GBF1 (golgi brefeldin A resistant guanine nucleotide exchange factor 1)
- ZNF22 (zinc finger protein 22)
- TMEM9B (TMEM9 domain family member B)
- NHS (NHS actin remodeling regulator)
- CCDC137 (coiled-coil domain containing 137)
- SERPINC1 (serpin family C member 1)
- RGPD5 (RANBP2 like and GRIP domain containing 5)
- SYNE3 (spectrin repeat containing nuclear envelope family member 3)
- HOXB7 (homeobox B7)
- CMAS (cytidine monophosphate N-acetylneuraminic acid synthetase)
- SIMC1 (SUMO interacting motifs containing 1)
- SDC1 (syndecan 1)
- BCAP29 (B cell receptor associated protein 29)
- RRM2 (ribonucleotide reductase regulatory subunit M2)
- PPL (periplakin)
- ZCCHC9 (zinc finger CCHC-type containing 9)
- RRP36 (ribosomal RNA processing 36)
- LRP5 (LDL receptor related protein 5)
- ISG20L2 (interferon stimulated exonuclease gene 20 like 2)
- ZC3H12C (zinc finger CCCH-type containing 12C)
- PNPLA2 (patatin like domain 2, triacylglycerol lipase)
- CCNA2 (cyclin A2)
- TRIM36 (tripartite motif containing 36)
- CDC42EP1 (CDC42 effector protein 1)
- CRAMP1 (cramped chromatin regulator 1)
- RTL8C (retrotransposon Gag like 8C)
- PDLIM2 (PDZ and LIM domain 2)
- SHKBP1 (SH3KBP1 binding protein 1)
- CDC25B (cell division cycle 25B)
- DDX10 (DEAD-box helicase 10)
- TPM2 (tropomyosin 2)
- PIAS4 (protein inhibitor of activated STAT 4)
- MINDY2 (MINDY lysine 48 deubiquitinase 2)
- NACC2 (NACC family member 2)
- ZNF768 (zinc finger protein 768)
- NOC3L (NOC3 like DNA replication regulator)
- SREBF1 (sterol regulatory element binding transcription factor 1)
- APEX2 (apurinic/apyrimidinic endodeoxyribonuclease 2)
- TOMM40L (translocase of outer mitochondrial membrane 40 like)
- SEMA6B (semaphorin 6B)
- BMS1 (BMS1 ribosome biogenesis factor)
- NIFK (nucleolar protein interacting with the FHA domain of MKI67)
- MADD (MAP kinase activating death domain)
- TENT2 (terminal nucleotidyltransferase 2)
- LPIN1 (lipin 1)
- PTK7 (protein tyrosine kinase 7 (inactive))
- NOL12 (nucleolar protein 12)
- GET1 (guided entry of tail-anchored proteins factor 1)
- NAV3 (neuron navigator 3)
- SREBF2 (sterol regulatory element binding transcription factor 2)
- RBM28 (RNA binding motif protein 28)
- CYP24A1 (cytochrome P450 family 24 subfamily A member 1)
- RNF5 (ring finger protein 5)
- DIAPH3 (diaphanous related formin 3)
- TBC1D22B (TBC1 domain family member 22B)
- EXTL2 (exostosin like glycosyltransferase 2)
- SRFBP1 (serum response factor binding protein 1)
- PLXNA3 (plexin A3)
- R3HDM4 (R3H domain containing 4)
- ZFAND5 (zinc finger AN1-type containing 5)
- ZNF770 (zinc finger protein 770)
- RGS12 (regulator of G protein signaling 12)
- MANEA (mannosidase endo-alpha)
- PCMTD2 (protein-L-isoaspartate (D-aspartate) O-methyltransferase domain containing 2)
- H1-2 (H1.2 linker histone, cluster member)
- ATAD2 (ATPase family AAA domain containing 2)
- TRPC4AP (transient receptor potential cation channel subfamily C member 4 associated protein)
- SCD (stearoyl-CoA desaturase)
- S100PBP (S100P binding protein)
- CDC34 (cell division cycle 34, ubiquitin conjugating enzyme)
- RRBP1 (ribosome binding protein 1)
- DDX56 (DEAD-box helicase 56)
- CNTNAP3 (contactin associated protein family member 3)
- DHX37 (DEAH-box helicase 37)
- DOP1B (DOP1 leucine zipper like protein B)
- ARL2BP (ARF like GTPase 2 binding protein)
- CHURC1 (churchill domain containing 1)
- EXPH5 (exophilin 5)
